Organism: Homo sapiens
Source: Enrichr library LINCS L1000 Chem Pert
Set type: genes differentially expressed after treatment with a drug or compound
Resource: https://clue.io/

Up-regulated or higher (132):
- SMC1A (structural maintenance of chromosomes 1A)
- COMMD8 (COMM domain containing 8)
- EDEM3 (ER degradation enhancing alpha-mannosidase like protein 3)
- DHX9 (DExH-box helicase 9)
- SH3BP5 (SH3 domain binding protein 5)
- FDFT1 (farnesyl-diphosphate farnesyltransferase 1)
- GMDS (GDP-mannose 4,6-dehydratase)
- ZPBP (zona pellucida binding protein)
- AQP7 (aquaporin 7)
- EGFR (epidermal growth factor receptor)
- HLF (HLF transcription factor, PAR bZIP family member)
- CREBL2 (cAMP responsive element binding protein like 2)
- HEMK1 (HemK methyltransferase 1, mitochondrial release factors N(5)-glutamine)
- ACSBG1 (acyl-CoA synthetase bubblegum family member 1)
- CCR9 (C-C motif chemokine receptor 9)
- ZSCAN12 (zinc finger and SCAN domain containing 12)
- ZNF93 (zinc finger protein 93)
- SNHG32 (small nucleolar RNA host gene 32)
- ASMTL (acetylserotonin O-methyltransferase like)
- STK38 (serine/threonine kinase 38)
- HCN2 (hyperpolarization activated cyclic nucleotide gated potassium and sodium channel 2)
- DDX31 (DEAD-box helicase 31)
- EPHA3 (EPH receptor A3)
- ZNRF4 (zinc and ring finger 4)
- ELAVL2 (ELAV like RNA binding protein 2)
- KCNK7 (potassium two pore domain channel subfamily K member 7)
- HEG1 (heart development protein with EGF like domains 1)
- PRPF18 (pre-mRNA processing factor 18)
- EIF5B (eukaryotic translation initiation factor 5B)
- C6orf62 (chromosome 6 open reading frame 62)
- ABCA6 (ATP binding cassette subfamily A member 6)
- CGGBP1 (CGG triplet repeat binding protein 1)
- AP2S1 (adaptor related protein complex 2 subunit sigma 1)
- CREB1 (cAMP responsive element binding protein 1)
- PWP1 (PWP1 homolog, endonuclein)
- FOXL1 (forkhead box L1)
- NPEPL1 (aminopeptidase like 1)
- RAC2 (Rac family small GTPase 2)
- BHMT (betaine--homocysteine S-methyltransferase)
- UBE2C (ubiquitin conjugating enzyme E2 C)
- CRYZ (crystallin zeta)
- HOXA10 (homeobox A10)
- HEBP1 (heme binding protein 1)
- UBQLN2 (ubiquilin 2)
- HERC6 (HECT and RLD domain containing E3 ubiquitin protein ligase family member 6)
- ARID5B (AT-rich interaction domain 5B)
- ZRSR2 (zinc finger CCCH-type, RNA binding motif and serine/arginine rich 2)
- ZP2 (zona pellucida glycoprotein 2)
- CDK10 (cyclin dependent kinase 10)
- EIF4E2 (eukaryotic translation initiation factor 4E family member 2)
- SYNGR3 (synaptogyrin 3)
- AMACR (alpha-methylacyl-CoA racemase)
- CEACAM5 (CEA cell adhesion molecule 5)
- KCNK1 (potassium two pore domain channel subfamily K member 1)
- DDB2 (damage specific DNA binding protein 2)
- STXBP1 (syntaxin binding protein 1)
- LOXL1 (lysyl oxidase like 1)
- HSPA13 (heat shock protein family A (Hsp70) member 13)
- ARHGAP25 (Rho GTPase activating protein 25)
- CREB3L1 (cAMP responsive element binding protein 3 like 1)
- PLEKHH3 (pleckstrin homology, MyTH4 and FERM domain containing H3)
- GULP1 (GULP PTB domain containing engulfment adaptor 1)
- CTBP2 (C-terminal binding protein 2)
- GGA2 (golgi associated, gamma adaptin ear containing, ARF binding protein 2)
- C1orf35 (chromosome 1 open reading frame 35)
- FGF5 (fibroblast growth factor 5)
- MELK (maternal embryonic leucine zipper kinase)
- GBX2 (gastrulation brain homeobox 2)
- ASB4 (ankyrin repeat and SOCS box containing 4)
- CACNA1B (calcium voltage-gated channel subunit alpha1 B)
- CENPI (centromere protein I)
- CDV3 (CDV3 homolog)
- ZNF84 (zinc finger protein 84)
- HLTF (helicase like transcription factor)
- AIMP2 (aminoacyl tRNA synthetase complex interacting multifunctional protein 2)
- FOXC2 (forkhead box C2)
- ABCA5 (ATP binding cassette subfamily A member 5)
- POLR1HASP (POLR1H antisense, pseudogene)
- SPEN (spen family transcriptional repressor)
- PKP3 (plakophilin 3)
- PPP6R1 (protein phosphatase 6 regulatory subunit 1)
- OXSR1 (oxidative stress responsive kinase 1)
- PSMD2 (proteasome 26S subunit ubiquitin receptor, non-ATPase 2)
- BHLHE40 (basic helix-loop-helix family member e40)
- ZNF839 (zinc finger protein 839)
- CNPY2 (canopy FGF signaling regulator 2)
- VGLL4 (vestigial like family member 4)
- CACNA1I (calcium voltage-gated channel subunit alpha1 I)
- CDC42EP4 (CDC42 effector protein 4)
- GCFC2 (GC-rich sequence DNA-binding factor 2)
- ZSCAN16 (zinc finger and SCAN domain containing 16)
- NIPSNAP1 (nipsnap homolog 1)
- JPT2 (Jupiter microtubule associated homolog 2)
- ZNHIT1 (zinc finger HIT-type containing 1)
- MAP3K4 (mitogen-activated protein kinase kinase kinase 4)
- CHP2 (calcineurin like EF-hand protein 2)
- DDT (D-dopachrome tautomerase)
- TOMM70 (translocase of outer mitochondrial membrane 70)
- AKR1B1 (aldo-keto reductase family 1 member B)
- ABCF1 (ATP binding cassette subfamily F member 1)
- DYRK1B (dual specificity tyrosine phosphorylation regulated kinase 1B)
- ALG12 (ALG12 alpha-1,6-mannosyltransferase)
- ARPC2 (actin related protein 2/3 complex subunit 2)
- FAM149B1 (family with sequence similarity 149 member B1)
- KAZALD1 (Kazal type serine peptidase inhibitor domain 1)
- ZZEF1 (zinc finger ZZ-type and EF-hand domain containing 1)
- ZNF287 (zinc finger protein 287)
- FAH (fumarylacetoacetate hydrolase)
- DTNB (dystrobrevin beta)
- PPIL2 (peptidylprolyl isomerase like 2)
- GOLGA2 (golgin A2)
- HLA-DRB4 (major histocompatibility complex, class II, DR beta 4)
- IGHM (immunoglobulin heavy constant mu)
- BGN (biglycan)
- COBL (cordon-bleu WH2 repeat protein)
- COL4A3 (collagen type IV alpha 3 chain)
- ERAP1 (endoplasmic reticulum aminopeptidase 1)
- ARL4A (ARF like GTPase 4A)
- HSPH1 (heat shock protein family H (Hsp110) member 1)
- APOE (apolipoprotein E)
- ATP2B1 (ATPase plasma membrane Ca2+ transporting 1)
- CHST3 (carbohydrate sulfotransferase 3)
- DMAC2L (distal membrane arm assembly component 2 like)
- GRN (granulin precursor)
- ZYX (zyxin)
- HNF4G (hepatocyte nuclear factor 4 gamma)
- REEP5 (receptor accessory protein 5)
- CHPF2 (chondroitin polymerizing factor 2)
- JMJD6 (jumonji domain containing 6, arginine demethylase and lysine hydroxylase)
- ASIC2 (acid sensing ion channel subunit 2)
- APOO (apolipoprotein O)
- ABCC5 (ATP binding cassette subfamily C member 5)

Down-regulated or lower (126):
BCAR3, CLINT1, KLHL27, ASCL1, CCNC, ALDH3B1, C14orf93, NPRL3, CENPN, DNAJA2, PLA2G2E, GORASP2, CCDC57, ANK1, BBLN, FLAD1, LHCGR, AGPAT1, ADAM22, BCKDK, TSPAN3, GNG11, CEP135, MSH6, APOOL,
GPR37L1, ITGA2, RETREG2, ARHGAP35, ATP6AP2, PLS1, TNFRSF11B, GABBR2, DHX9, ELAVL4, NOTCH1, APOF, ITGA7, CYP2E1, LBR, CLDN18, C6orf15, EID1, CLCNKB, PDE4DIP, ATP6V0C, FBRS, HNRNPL, ADCY9, GABRG2,
CTTN, GPD2, ATP2A3, GPR161, DNAH17, IGHM, PTPN13, GAR1, ZNF132, IPPK, LSR, CIZ1, CLOCK, XK, PHC1, MARS1, ABCC6, CHD3, KIR2DS2, EXT1, CYP1A1, DDX19A, MAPK9, CASKIN2, NET1,
CANX, TAPBPL, DENND3, CSTF1, ANKRD12, EFCAB14, CELA2B, CXCL3, DBP, CCDC144A, ABCC8, EPN2, ATP6V1D, CMKLR1, POP4, CD163, ZNF10, CES3, AKAP13, GRIN1, DUSP7, ALPK1, ADAM5, UFM1, WIPF2,
CHML, ADAM17, CCL18, MIF, AMBRA1, FXYD3, MNAT1, TOPBP1, NALF2, BMAL1, ACTB, MEF2C, IMPDH1, CLCA2, CAPN3, SATB1, IFT81, EBP, ALG8, DEFB1, GFI1B, CHRDL1, BCL10, ASPH, WDR83OS,
PGGHG

Gene list: CPC010 MCF7 24H-BRD-K53932786-10.0
